# ARF6

Organism: Homo sapiens
Source: Harmonizome dataset LINCS L1000 CMAP CRISPR Knockout Consensus Signatures
Set type: gene perturbation
Association: gene-gene associations by differential expression of gene A following perturbation of gene B
Measurement: gene expression by L1000 assay

ADP-ribosylation factor 6. This gene encodes a member of the human ARF gene family, which is part of the RAS superfamily. The ARF genes encode small guanine nucleotide-binding proteins that stimulate the ADP-ribosyltransferase activity of cholera toxin and play a role in vesicular trafficking and as activators of phospholipase D. The product of this gene is localized to the plasma membrane, and regulates vesicular trafficking, remodelling of membrane lipids, and signaling pathways that lead to actin remodeling. A pseudogene of this gene is located on chromosome 7. [provided by RefSeq, Jul 2008] (NCBI Entrez Gene Database, 382)

Increased expression (250):
KRT14, HSPB1, IFI44L, CRABP2, SLPI, KRT5, ASS1, ATF3, SERPINB2, IFI44, AQP3, S100A9, IFIT3, ID3, IFIT1, CRYAB, IFI27, CAV1, SCNN1A, S100A8, KLK10, MT1X, CD9, CX3CL1, RGCC,
ALOX5AP, PITX3, S100A7, TUBB2A, H2BC5, LAMP3, RBM34, ZBED2, KLF6, H2AC6, S100A2, IGLL1, FGFBP1, DOK5, DEFB1, RSAD2, MME, CLIC5, INHBA, KLK11, LRRC17, OAS2, OAS3, CTSD, XPO7,
CDKN1A, IGFBP5, LYPD1, TSPAN7, MMP10, AREG, LCP1, CCN2, BCAT1, SPRR1B, MT2A, UBE2L6, PCK1, CYP4B1, KLF7, ACTA2, FABP5, CASP7, KRT15, JPT1, SLC2A5, WDR7, EGR1, CD93, ANXA1,
SGCE, TUBB2B, FERMT1, KRT6A, SIRT3, IFITM1, CRABP1, QPRT, KRT1, PLS3, CPM, CFI, FABP4, CHEK1, TRIM29, GALNT14, VSIG4, ATP6V1C1, CLDN10, CRK, GPX7, MT1H, MALL, BMP2, SAMD9,
PI3, OAS1, RCAN1, MYH10, BPGM, ZNF706, GNAQ, DSP, DEPP1, CHST15, TSPAN3, ACLY, YIPF5, KIFAP3, RANBP9, PEG10, SPARCL1, NOTCH1, MT1HL1, TNFSF10, KLK5, AOC1, IFI16, CLEC2B, TMEM230,
CCL20, EMP1, C1QB, NEFM, GPM6B, CAMK2N1, FAM110B, MX1, BTG3, PLAT, ALDH5A1, IFITM2, VPREB1, BBOX1, KCTD12, DENND1B, IFI6, RHCG, TMEM140, BAMBI, FAR2, BGN, MGP, ZFP36, HTRA1,
AQP1, ISG15, KLK7, SELENOP, TMEM176B, FAM107A, MT1G, PRTN3, MZB1, PCOLCE2, F2RL1, HSP90AA1, RBMS1, WT1, HBEGF, MUC16, MSR1, TCTA, REEP5, KRT23, TRIM22, STON1, ADAR, MX2, SCD,
GARRE1, PNMA2, TPM4, RGS4, IFI35, PRNP, IL10RB, IL1A, ISG20, SERPING1, ADIRF, KRT16, RIGI, KLK8, RSL1D1, KRT17, MAFB, CEACAM1, ZNF271P, OLFML3, CAPRIN1, CFB, EMP2, HSD11B2, ACAT1,
KL, RTP4, MS4A4A, PSAT1, F8, KCNAB2, PELI1, CXADR, FKBP1A, BPHL, ITM2C, INPP4B, TUBB6, LHFPL6, HERC6, SELE, CDH1, RALA, CDS2, ACOT9, EXOC5, DIRAS3, PSMF1, FRMD4B, KHDRBS3,
RFTN1, GULP1, CXCL8, GAP43, NREP, PDHA1, MAST4, CLIC4, IL1B, IFITM3, CCT5, NMRK1, ACOT13, WNK1, MT1E, PDZK1IP1, SEC14L1, SERPINH1, ADAT1, CNIH4, JAG1, EGR3, PIEZO2, PDGFD, SPRR1A

Decreased expression (250):
MAP7, ADO, TMEM158, TGFBI, TFF1, CHP1, DNAJA3, CST3, NTS, LSM5, TNC, FIS1, IKBKE, LGR5, TSPYL5, UGT2B15, MAP3K5, SRC, PHACTR2, CCL19, TFF3, TOX3, GOLGA8A, EPHB2, CPS1,
LYN, RAD23B, CTSH, AGR2, COL4A5, MOCOS, LGALS1, PNKP, BASP1, TPD52L1, LGALS13, LUM, PROM1, SPOCK1, TBX3, REG1A, LYZ, REG3A, RUFY3, MTCL1, FGFR3, HOXC6, PLOD2, ALDH1A1, TESC,
PRDX2, COL15A1, SSBP2, ALDH3A1, BTBD3, GRIA2, PMP22, PLPP2, LSR, H2AX, TIA1, F5, RARRES1, RPS6KA5, CHST2, MSMB, UBE2S, CCR7, CROCCP2, SPINK4, UGT2B17, LUC7L3, ADH1C, GSTT1, EFHD2,
PBX1, CGA, PCDH9, FA2H, AMD1, DACH1, HSD17B2, ITPR3, ANXA10, IKZF1, PGC, PFKL, HDAC1, MAF, INTS6, MEF2C, PPFIBP2, CDS1, NPM3, CLCA1, PLA2G2A, CPVL, GALNT7, NADK, GPX2,
MMP9, GATA2, HEPH, MTA1, SLCO4A1, MLPH, SFRP1, SOX9, CNTNAP2, SUB1, FMO5, CDKN2C, HMGCS2, ALDH2, MYBL1, ADAM28, MICALL2, TIMM13, AKT1, ARNT2, CLASRP, MYO6, PPM1H, FANCL, GAL,
TGM2, SORBS2, WTAP, CSTF2T, SH3GLB2, NOTCH2, DLK1, PTP4A2, CDKN2A, DEFA5, MED23, NUP43, PPP1R2, CSK, SLC25A14, PBXIP1, GSN, STX1A, GATA6, NAXD, PDGFRA, ISL1, PIN1, ZBTB38, AKAP8,
PRC1, GSTA1, GPR37, EHBP1L1, DGKZ, SDC2, TARDBP, HOXA10, PRKCB, PHYH, TRMT11, TULP4, PRKCZ, PRMT1, EMID1, HLA-DQA1, NDRG2, ZWINT, SERPINE2, MBOAT7, SIDT2, ECHDC2, MRPS2, PRAME, MAN2C1,
MANSC1, YTHDF3, TCN1, RPS4Y1, CD40, P4HB, OGFOD3, HLA-DPA1, TMSB15A, AZGP1, COQ8A, FGR, PIK3R1, TNIK, CYP2C9, MMP12, AXL, OGDH, SAXO6, SLC37A1, SEMA6A, CEP43, PIGT, FUCA1, RHOBTB3,
SCD5, ELAPOR1, CENPM, LMNB2, KCNS3, SF3B5, PPA2, SPAG6, IL7, PDZRN3, PEX11A, MOK, ADAMDEC1, AKAP7, PTPRM, CCR2, MS4A1, UBP1, MARCHF3, TMEM259, FBL, LOC283683, WWOX, LY75, METRN,
FABP6, PLA2G7, HBB, PNISR, MMP3, UPF3A, SORD, ARGLU1, TRPA1, P3H2, CDCP1, IRF8, SLC44A4, S100A4, GREM1, EDRF1, PLXNC1, DEFA6, SEC23A, NUDT11, VPS51, ACO1, TXNIP, PIGB, TLE4

Link: https://ncbi.nlm.nih.gov/gene/382
